Organism: Homo sapiens
Source: Harmonizome dataset Carcinogenome Chemical Perturbation Carcinogenicity Signatures
Set type: small molecule perturbation
Association: gene-small molecule perturbation associations by differential expression of gene following small molecule perturbation
Measurement: gene expression by L1000 assay

Increased expression (5):
VAV3 DDX42 SUV39H1 TSEN2 PCM1

Decreased expression (6):
DSG2, FOXJ3, EED, ACKR3, CIAO2B, ZSCAN18

Gene set: CRCGN015_MCF10A_48H:I21
thiotepa 10.99 um perturbation at 48 h in MCF10A (Carcinogenome)
